# LJP009 A549 24H-saracatinib-3.33

Organism: Homo sapiens
Source: Enrichr library LINCS L1000 Chem Pert
Set type: genes differentially expressed after treatment with a drug or compound
Resource: https://clue.io/

Up-regulated or higher (9):
- CST7 (cystatin F)
- IKBKE (inhibitor of nuclear factor kappa B kinase subunit epsilon)
- PLCB1 (phospholipase C beta 1)
- IGHD (immunoglobulin heavy constant delta)
- IGFBP2 (insulin like growth factor binding protein 2)
- ANXA1 (annexin A1)
- IGLV3-19 (immunoglobulin lambda variable 3-19)
- PLPP3 (phospholipid phosphatase 3)
- CCL20 (C-C motif chemokine ligand 20)

Down-regulated or lower (4):
ASS1, CRIP1, IFI27, KCTD12
